Silenced gene: KRT18
Species: Homo sapiens
Database: CM4AI KOLF21J CRISPRi Gene Perturbation Atlas, Harmonizome

Up-regulated genes (231):
PTPN22, RAD51AP2, ATP5MF, ZBTB49, C11orf42, OTUD6A, ARHGEF15, RBP4, H1-6, NLRC3, PVRIG, NUPR1, CFHR3, FGF4, NHLH2, TAF1C, FREM3, CD69, RGS13, BTG4, C10orf90, IGIP, GOLGA6A, GPM6A, BTNL2,
IL12A, RFPL3, SLC24A4, UCHL1, CYP2F1, OR52H1, RALBP1, RPL28, ICAM2, RPS23, RS1, TAFA3, ZNF155, ARLN, ZNF404, SMARCB1, LCNL1, P2RY13, FAM167B, RGL4, AMH, RPL9, SPCS1, OR51M1, FAM9B,
ACADM, POU4F1, SPNS3, STKLD1, DMP1, NRAP, MOBP, MYBPC1, LRIT1, TEX48, ULBP3, SIM1, KCTD21, ZG16B, RIBC1, CROCC2, ODAD1, DNAJC5G, GHRH, TBC1D28, IGFL3, TRPM1, CPLX3, CCL15, OR2AG2,
GDF7, OR51I2, PPEF2, CLEC5A, NHLRC1, ST8SIA4, NXNL1, MSLN, CD5L, SLC16A11, SLC17A5, DHRS4L2, POU3F2, ZNF556, GPR37L1, DKK4, RNF19A, CSAG3, C6orf163, SLC25A6, LOXHD1, B4GALNT1, PTGFR, GP1BB, S100P,
CDHR4, RPL35A, CHRDL2, RACGAP1, ADAMTSL2, CALD1, MEIOSIN, UBR7, EVA1A, TUBB8, NPFFR1, TPP1, GDF6, COX7B, ZNF124, CNTLN, STX11, FAM53A, SLC26A4, C15orf62, RWDD1, OVCH1, MGAT5, AKR1C2, TSGA10IP,
BRDT, EBF2, POU5F2, ESYT2, THBS2, GSTT4, PRDM16, IRX4, YBEY, HEBP2, ELMO3, GSTT2B, SAMD14, HEATR9, ACOT1, TRPV3, CLCN1, ST6GALNAC2, C1orf87, ART4, KCNRG, C10orf105, AGTR1, AGAP2, CDH10,
RPL21, PMFBP1, FGF18, VMO1, TTBK1, ANP32E, MYO1G, ATOH1, GLIPR1, CACNB3, MKNK2, C6orf89, PZP, FBP1, CCN3, ADCY8, MUCL1, POTEJ, NFATC2IP, CCNO, STXBP5L, GLB1L2, NPIPA9, OSTC, SPINK4,
TYR, C10orf53, KLHL1, CLEC18B, CD79A, MRPS21, FOXD2, H4C15, TRIM15, EDDM3A, ZNF750, TIMD4, SPATA9, DRD2, SOX18, RNF212, HSPA4, ORC5, ODAPH, CYP2U1, CIROP, THSD1, TRPV2, HTR1D, WDR83,
ANAPC1, PLET1, DCAF15, PCDHGA12, LPIN1, ADTRP, KCNF1, GH2, ATG4C, LAMB4, ALDH1A1, FYB1, DNAJB13, TWIST1, OR52N4, PCDHGC4, ASAH2, UBE2QL1, ATP2B3, KLRF1, SNAI2, TMPRSS5, C11orf87, ZNF594, SERPINB4,
TULP1, PTAR1, FGF23, SDSL, AARSD1, SIGLEC5
